# Furosemide_SNU-1

Organism: Homo sapiens
Source: Harmonizome dataset Tahoe Therapeutics Tahoe 100M Perturbation Atlas
Set type: drug perturbation
Association: gene-drug perturbation associations by differential expression of gene following drug perturbation
Measurement: gene expression by RNA-seq

Furosemide perturbation in SNU-1 cell line (Tahoe Therapeutics)

Increased expression (100):
- RPS8 (ribosomal protein S8)
- TMSB4X (thymosin beta 4 X-linked)
- BNIP3 (BCL2 interacting protein 3)
- PDGFC (platelet derived growth factor C)
- RPS3 (ribosomal protein S3)
- PDE4D (phosphodiesterase 4D)
- EIF4G2 (eukaryotic translation initiation factor 4 gamma 2)
- NPAS2 (neuronal PAS domain protein 2)
- HSP90AA1 (heat shock protein 90 alpha family class A member 1)
- HDAC9 (histone deacetylase 9)
- TJP1 (tight junction protein 1)
- RPS2 (ribosomal protein S2)
- ARL4C (ARF like GTPase 4C)
- MACROD2 (mono-ADP ribosylhydrolase 2)
- CITED2 (Cbp/p300 interacting transactivator with ED-rich tail 2)
- RPL35A (ribosomal protein L35a)
- B2M (beta-2-microglobulin)
- ADAM10 (ADAM metallopeptidase domain 10)
- RPS12 (ribosomal protein S12)
- GAPDH (glyceraldehyde-3-phosphate dehydrogenase)
- IFI6 (interferon alpha inducible protein 6)
- ANKRD36 (ankyrin repeat domain 36)
- IGFBP3 (insulin like growth factor binding protein 3)
- MINDY2 (MINDY lysine 48 deubiquitinase 2)
- PLEKHA4 (pleckstrin homology domain containing A4)
- ANKRD36B (ankyrin repeat domain 36B)
- ERC2 (ELKS/RAB6-interacting/CAST family member 2)
- GSE1 (Gse1 coiled-coil protein)
- RIGI (RNA sensor RIG-I)
- ELF2 (E74 like ETS transcription factor 2)
- SMC4 (structural maintenance of chromosomes 4)
- DPYD (dihydropyrimidine dehydrogenase)
- SPATS2L (spermatogenesis associated serine rich 2 like)
- RPL37A (ribosomal protein L37a)
- RPS14 (ribosomal protein S14)
- TOP2A (DNA topoisomerase II alpha)
- FTH1 (ferritin heavy chain 1)
- KMT2E (lysine methyltransferase 2E (inactive))
- EEF1A1 (eukaryotic translation elongation factor 1 alpha 1)
- RPL8 (ribosomal protein L8)
- NQO1 (NAD(P)H quinone dehydrogenase 1)
- RPS13 (ribosomal protein S13)
- SPRY2 (sprouty RTK signaling antagonist 2)
- NUCKS1 (nuclear casein kinase and cyclin dependent kinase substrate 1)
- PTPRG (protein tyrosine phosphatase receptor type G)
- PRG2 (proteoglycan 2, pro eosinophil major basic protein)
- RABGAP1L (RAB GTPase activating protein 1 like)
- PABPC1 (poly(A) binding protein cytoplasmic 1)
- TACC2 (transforming acidic coiled-coil containing protein 2)
- MKI67 (marker of proliferation Ki-67)
- ARB2A (ARB2 cotranscriptional regulator A)
- PFN1 (profilin 1)
- SRRM2 (serine/arginine repetitive matrix 2)
- ANXA1 (annexin A1)
- SYNE2 (spectrin repeat containing nuclear envelope protein 2)
- SON (SON DNA and RNA binding protein)
- LUC7L3 (LUC7 like 3 pre-mRNA splicing factor)
- PPP1R15A (protein phosphatase 1 regulatory subunit 15A)
- PMP22 (peripheral myelin protein 22)
- ENO1 (enolase 1)
- HSPA8 (heat shock protein family A (Hsp70) member 8)
- TUBB4B (tubulin beta 4B class IVb)
- ALDH3A2 (aldehyde dehydrogenase 3 family member A2)
- PRDX2 (peroxiredoxin 2)
- ANKRD12 (ankyrin repeat domain 12)
- ADAR (adenosine deaminase RNA specific)
- FAF1 (Fas associated factor 1)
- EGLN1 (egl-9 family hypoxia inducible factor 1)
- VPS13B (vacuolar protein sorting 13 homolog B)
- BRD4 (bromodomain containing 4)
- SPTBN1 (spectrin beta, non-erythrocytic 1)
- HNRNPA2B1 (heterogeneous nuclear ribonucleoprotein A2/B1)
- MYO5C (myosin VC)
- EIF2AK2 (eukaryotic translation initiation factor 2 alpha kinase 2)
- TPM3 (tropomyosin 3)
- BDP1 (BDP1 general transcription factor IIIB subunit)
- KDM2A (lysine demethylase 2A)
- SERPINB1 (serpin family B member 1)
- SEPTIN7 (septin 7)
- ARIH1 (ariadne RBR E3 ubiquitin protein ligase 1)
- TBC1D5 (TBC1 domain family member 5)
- PTPN12 (protein tyrosine phosphatase non-receptor type 12)
- RPL36 (ribosomal protein L36)
- VEGFA (vascular endothelial growth factor A)
- UBXN4 (UBX domain protein 4)
- SCLT1 (sodium channel and clathrin linker 1)
- LRBA (LPS responsive beige-like anchor protein)
- NFE2L1 (NFE2 like bZIP transcription factor 1)
- DPYSL2 (dihydropyrimidinase like 2)
- LONRF2 (LON peptidase N-terminal domain and ring finger 2)
- PSMA7 (proteasome 20S subunit alpha 7)
- CKAP2 (cytoskeleton associated protein 2)
- LRRFIP1 (LRR binding FLII interacting protein 1)
- HIPK2 (homeodomain interacting protein kinase 2)
- RPS6KA5 (ribosomal protein S6 kinase A5)
- FN1 (fibronectin 1)
- ZC3HAV1 (zinc finger CCCH-type containing, antiviral 1)
- BNIP3L (BCL2 interacting protein 3 like)
- ZMIZ1 (zinc finger MIZ-type containing 1)
- SRGAP1 (SLIT-ROBO Rho GTPase activating protein 1)

Decreased expression (100):
- SCD (stearoyl-CoA desaturase)
- PTMA (prothymosin alpha)
- HSPA5 (heat shock protein family A (Hsp70) member 5)
- CALM2 (calmodulin 2)
- PDE4B (phosphodiesterase 4B)
- HSP90B1 (heat shock protein 90 beta family member 1)
- DLG1 (discs large MAGUK scaffold protein 1)
- RPLP1 (ribosomal protein lateral stalk subunit P1)
- CPED1 (cadherin like and PC-esterase domain containing 1)
- VCL (vinculin)
- EZR (ezrin)
- CAMKMT (calmodulin-lysine N-methyltransferase)
- B3GALT1 (beta-1,3-galactosyltransferase 1)
- INPP4B (inositol polyphosphate-4-phosphatase type II B)
- S100A6 (S100 calcium binding protein A6)
- TNFRSF11B (TNF receptor superfamily member 11b)
- UBC (ubiquitin C)
- RPL4 (ribosomal protein L4)
- TM4SF1 (transmembrane 4 L six family member 1)
- HSPD1 (heat shock protein family D (Hsp60) member 1)
- GOLGA4 (golgin A4)
- BMP10 (bone morphogenetic protein 10)
- EGFR (epidermal growth factor receptor)
- TXNRD1 (thioredoxin reductase 1)
- LDHA (lactate dehydrogenase A)
- RPS24 (ribosomal protein S24)
- CCND1 (cyclin D1)
- HNRNPU (heterogeneous nuclear ribonucleoprotein U)
- GPATCH8 (G-patch domain containing 8)
- TPT1 (tumor protein, translationally-controlled 1)
- YWHAZ (tyrosine 3-monooxygenase/tryptophan 5-monooxygenase activation protein zeta)
- FLNB (filamin B)
- CCT4 (chaperonin containing TCP1 subunit 4)
- PNISR (PNN interacting serine and arginine rich protein)
- ASPH (aspartate beta-hydroxylase)
- RPL31 (ribosomal protein L31)
- PHF3 (PHD finger protein 3)
- HDLBP (high density lipoprotein binding protein)
- VDAC1 (voltage dependent anion channel 1)
- GNAS (GNAS complex locus)
- ENOX1 (ecto-NOX disulfide-thiol exchanger 1)
- MAP4 (microtubule associated protein 4)
- BLTP2 (bridge-like lipid transfer protein family member 2)
- RPL5 (ribosomal protein L5)
- HSP90AB1 (heat shock protein 90 alpha family class B member 1)
- TNPO1 (transportin 1)
- SMG1 (SMG1 nonsense mediated mRNA decay associated PI3K related kinase)
- RPL12 (ribosomal protein L12)
- MTHFD1L (methylenetetrahydrofolate dehydrogenase (NADP+ dependent) 1 like)
- LOC112694756 (uncharaterized LOC112694756)
- SLC38A2 (solute carrier family 38 member 2)
- TMSB10 (thymosin beta 10)
- CTNNA1 (catenin alpha 1)
- RPL23 (ribosomal protein L23)
- HJURP (Holliday junction recognition protein)
- ENO2 (enolase 2)
- RPL27A (ribosomal protein L27a)
- RAD21 (RAD21 cohesin complex component)
- EVI5 (ecotropic viral integration site 5)
- RPLP0 (ribosomal protein lateral stalk subunit P0)
- MATR3 (matrin 3)
- FUS (FUS DNA/RNA binding protein)
- PAFAH1B1 (platelet activating factor acetylhydrolase 1b regulatory subunit 1)
- NAA15 (N-alpha-acetyltransferase 15, NatA auxiliary subunit)
- KDM3A (lysine demethylase 3A)
- HSPA9 (heat shock protein family A (Hsp70) member 9)
- PUM2 (pumilio RNA binding family member 2)
- CACNB4 (calcium voltage-gated channel auxiliary subunit beta 4)
- DGKH (diacylglycerol kinase eta)
- RBM25 (RNA binding motif protein 25)
- SLC7A1 (solute carrier family 7 member 1)
- GBE1 (1,4-alpha-glucan branching enzyme 1)
- NFAT5 (nuclear factor of activated T cells 5)
- LARS1 (leucyl-tRNA synthetase 1)
- GNB1 (G protein subunit beta 1)
- ZNF106 (zinc finger protein 106)
- ITGB1 (integrin subunit beta 1)
- SMARCC1 (SWI/SNF related BAF chromatin remodeling complex subunit C1)
- TRPM7 (transient receptor potential cation channel subfamily M member 7)
- IPO7 (importin 7)
- TM9SF3 (transmembrane 9 superfamily member 3)
- SPTAN1 (spectrin alpha, non-erythrocytic 1)
- EXOC6B (exocyst complex component 6B)
- PTPN14 (protein tyrosine phosphatase non-receptor type 14)
- TAF15 (TATA-box binding protein associated factor 15)
- PRKDC (protein kinase, DNA-activated, catalytic subunit)
- PDIA6 (protein disulfide isomerase family A member 6)
- RPS21 (ribosomal protein S21)
- CANX (calnexin)
- ANKRD11 (ankyrin repeat domain 11)
- CCT8 (chaperonin containing TCP1 subunit 8)
- CRIM1 (cysteine rich transmembrane BMP regulator 1)
- TBL1XR1 (TBL1X/Y related 1)
- LRPPRC (leucine rich pentatricopeptide repeat containing)
- ANK2 (ankyrin 2)
- TMEM135 (transmembrane protein 135)
- HNRNPK (heterogeneous nuclear ribonucleoprotein K)
- TUBB (tubulin beta class I)
- SPDYA (speedy/RINGO cell cycle regulator family member A)
- HNRNPH1 (heterogeneous nuclear ribonucleoprotein H1)
